# Palmatine (chloride)_HepG2/C3A

Organism: Homo sapiens
Source: Harmonizome dataset Tahoe Therapeutics Tahoe 100M Perturbation Atlas
Set type: drug perturbation
Association: gene-drug perturbation associations by differential expression of gene following drug perturbation
Measurement: gene expression by RNA-seq

Palmatine (chloride) perturbation in HepG2/C3A cell line (Tahoe Therapeutics)

Increased expression (100):
SERPINE1, EHBP1, NKD1, VCL, SAMD4A, DCBLD2, DNAH17, PTCHD4, MAML2, RNF213, STAT1, SLC38A2, ROCK2, TMSB10, DOCK4, CHST15, ASAP2, MAP4K4, PARP14, OSBPL10, IMMP2L, LRMDA, PDLIM5, PLCB1, SNTB1,
ZBTB20, APOA2, ITGA2, SPSB1, FRMD5, CEMIP2, GRB10, FARP1, CRIM1, MARCKS, HMGA2, SOX5, MED13, SERPINA1, BCL2L1, C3, RIGI, UTRN, IQSEC1, LCOR, JARID2, EGR1, FUS, BIRC6, EPAS1,
PTPRK, ASPH, HNRNPA2B1, CNKSR3, NABP1, INTS6, TBCK, IGF2BP2, PRKCA, VTI1A, LIMS1, CALM2, SEPTIN9, GPAM, UBASH3B, ATXN1, PITPNC1, KIF21A, IFI27, LMO7, NPAS2, IGF1R, MBD5, PDGFB, ABTB2,
CDK6, OSBPL8, ABCA1, RERE, HDAC4, VPS13D, ZNF644, ZNF638, SIPA1L1, TIAM2, PHF21A, SYNJ2, ABTB3, LGR5, ESF1, PTPRG, ARFGEF2, SERPINA3, ACSL4, PHACTR4, ZC3HAV1, MBNL1, DHRS3, ARID1B, FOXP1

Decreased expression (100):
IGF2, ERRFI1, SPTBN1, GAPDH, AKAP12, MT2A, HSPA5, HSP90B1, ENO1, RPS6, RPS12, HSP90AB1, AHSG, PTTG1IP, RPL37A, DTNA, GBE1, RPS3, RPS8, RPL9, SVIL, HSPD1, RPL11, RPS13, RPS27A,
P4HB, DDIT4, TF, EEF2, PLOD2, RPL12, RPL26, SPAG9, FBF1, RPL36, BNIP3, RACK1, GFPT1, CPE, AMBP, EIF1, BHLHE40, IGFBP1, RPS23, A2M, RPS29, RPLP0, DNAJB1, CTSB, TNFAIP3,
PTPRM, SDC4, ERO1A, RPL13A, PGK1, GOLGA4, RPS21, RPS24, ROBO1, PTP4A1, PEG3, LDHA, RPS2, RNF19A, GPBP1, NACA, RPS17, TXNRD1, LOC112694756, CANX, MAN1A1, WDR45B, MXI1, RPL37, MYO6,
TOMM20, PDIA6, NDRG1, CP, KLF6, RPS27, NEDD9, PPIG, RPL7A, RPL34, RPS25, LCN2, SIK3, SOD2, RPL7, PAWR, ITIH2, APOA1, TFRC, JAK1, CFB, RPL4, DAAM1, PKM, HLA-A
